# LIMK2

Organism: Homo sapiens
Source: Harmonizome dataset CM4AI KOLF21J CRISPRi Gene Perturbation Atlas
Set type: gene perturbation
Association: gene-gene perturbation associations by differential expression of gene A following perturbation of gene B
Measurement: gene expression by RNA-seq

LIM domain kinase 2. There are approximately 40 known eukaryotic LIM proteins, so named for the LIM domains they contain. LIM domains are highly conserved cysteine-rich structures containing 2 zinc fingers. Although zinc fingers usually function by binding to DNA or RNA, the LIM motif probably mediates protein-protein interactions. LIM kinase-1 and LIM kinase-2 belong to a small subfamily with a unique combination of 2 N-terminal LIM motifs and a C-terminal protein kinase domain. The protein encoded by this gene is phosphorylated and activated by ROCK, a downstream effector of Rho, and the encoded protein, in turn, phosphorylates cofilin, inhibiting its actin-depolymerizing activity. It is thought that this pathway contributes to Rho-induced reorganization of the actin cytoskeleton. At least three transcript variants encoding different isoforms have been found for this gene. [provided by RefSeq, Jul 2008] (NCBI Entrez Gene Database, 3985)

Increased expression (301):
PPP1R9B, GADL1, TMEM132D, SLC5A2, ANKRD7, ADAD2, SYCP3, WFDC1, LRRTM2, SULT1C4, TBC1D3L, TBX6, MASP2, GLI4, TACR2, PABPC1L2B, CAMK2A, SCIMP, SYCP1, CATSPERZ, INSYN2B, SPMIP6, SMIM47, INPP4B, PLA2G4A,
SAXO5, CFAP53, PTGR3, TMEM230, SLC22A10, GNLY, PRELP, HBA2, PTH2, PGAM4, EXO5, IGFL3, UCN, CTRC, CHADL, INHBA, ZNF208, SLC46A2, COL20A1, TMPRSS11E, SIX3, NXPH4, MAGEA4, ZNF230, BRINP2,
ADGB, CA9, B3GALT2, NLRP10, TMEM79, SYNDIG1L, C16orf86, GNG11, S100A2, HEPHL1, CRYGS, HLA-DRB1, C19orf38, GPR20, OPRL1, TTC21A, SERPINE3, PCDHGB3, TNFSF15, MICALL2, SHH, SPDYE4, SH2D7, MCM9, PERM1,
LMO1, CSTL1, SH3BP5L, CD300A, CYP26A1, LBHD1, SP140, GRAMD2A, CCN3, FYB1, KY, UNC93A, GPX6, GPR35, TRPC7, STX19, C9orf43, TAF9B, SLC2A4, ANO7, EPOP, VEGFD, AGA-DT, CCDC194, SMIM31,
CFAP299, DNAAF6, DEUP1, DUSP29, ELOA2, VXN, FLACC1, TAFA3, CABCOCO1, TAMALIN, GC, XKRX, NGEF, NPNT, TMEM235, C10orf67, HEMK1, FAM178B, TNFRSF18, PTGDR2, IRF7, MAGEB1, IFIT2, IFT27, PTPRH,
PTPRQ, C1orf162, APOBEC4, VSIG1, SLC22A8, MOV10L1, PNPLA1, PLEK2, PABPC1L2A, DDTL, IL1R2, C5, C9, MYOT, C1QL3, SLC9A2, FOXD1, PSORS1C2, EDN1, ZNF541, CERKL, GRK1, BTNL2, CYP2C18, TSLP,
ADAM7, CALHM2, FBP2, F2RL2, NIPAL4, CLEC4D, RNF112, SMKR1, POU3F4, PLGLB1, CARD9, PRSS54, CELA2B, SCGB1A1, HSPB9, FRS3, KPNA7, UFSP1, ADGRD1, COL28A1, GAL3ST2, CBX4, PEBP4, ODF4, SCNN1D,
OTOP2, CSDC2, IGIP, KLHL14, INSL6, SERPINB4, GAS2L2, LAMB4, CCNA1, FBXO15, GJC2, CCDC170, ANKRD53, PLCL1, CRHR1, TMEM130, SHISA8, LMOD1, P2RY11, TAT, LYL1, IL11, COL17A1, PCDHA11, MSR1,
HLA-DOB, MESP2, OR52N2, PAGE2B, TPRX1, KIF12, CNTN2, ZPLD1, NPB, LHX1, ARID5A, NWD1, GAD2, C22orf23, NLRP8, CAMK1G, PSTPIP1, PCDHGA11, RHOJ, EYA4, ACRBP, PSD2, CD226, FGF9, FGF4,
ICAM5, SLC22A6, FAM181B, IFNE, BIN2, ETV7, TICAM1, RAC2, RTN4RL1, TRPM2, TSHZ1, MYO16, TRPC5OS, SYTL5, PARP15, CHRNB4, SLCO1C1, PAG1, AIPL1, TMPRSS13, FOXO6, ETV2, BTBD17, BCL9L, PMFBP1,
KMT2D, RNF4, GPC2, OGDH, TOMM5, SIT1, CASP10, PCDHA12, AGPAT3, PLEKHG4, RBBP7, STK17A, USP34, COX7A2L, GUCY1B1, ANKS6, BMPR2, CSTF3, NUP62, FAM110D, UBE2QL1, FPGS, TMEM154, NELL1, NRARP,
DNAJC10, KNOP1, SKIL, FLT1, GSKIP, MED14, EVC2, RYR1, MOB4, MYBL2, SPRY1, ACOXL, SMAD9, HAS2, OSTC, CSPG4, CTNNA2, MAGI3, MKRN2OS, UBE2L6, PCDH7, CDC42BPA, SLC45A4, FLRT2, ARHGEF28,
IMP4

Decreased expression (126):
SNAP25, CAV2, EDNRB, ZNF175, TIPARP, ZNF365, SPRYD3, SLC7A3, ACCS, SPESP1, ARAP2, GABRA4, KCNB1, POPDC3, WASF2, ASB18, PPP1R3E, METTL24, ZNF804B, IKZF3, NAP1L5, RGPD6, CACNB3, TNK1, ZNF658,
BNC1, GPR34, SLC22A31, C2orf72, PWWP3B, C1QTNF12, SPATA12, PATL2, CLDN23, PRR15, F12, SMOC1, FRAT1, LIAT1, GNRHR, HAP1, PRRT1, SBSPON, DNAJA4, ACP2, ZMAT5, F8, HRK, NPIPA2, CELSR3,
SDC2, DHDH, ATP1B1, HMG20A, RAB18, VWDE, ADGRL1, AURKAIP1, TSC2, ZNF391, RET, SKAP1, SECISBP2L, ZNF526, PMS1, TXK, PRTG, ENG, GCNA, BAIAP2L2, ARC, N4BP2L1, SP8, LGALS1, ZNF350,
NAIF1, GPR63, POLR3B, CD109, CHERP, MIEF1, PRRT2, CARHSP1, KCNG1, FLVCR2, ARNT2, NSMCE2, ATP6AP2, SLIT2, TTK, EGR1, PIP4P2, MYH10, SYNJ2, RORA, LSS, SCLY, ZNF611, PLXNB1, PSME4,
PALM2AKAP2, TMEM185A, ANAPC4, RFC5, IK, YWHAZ, ADNP2, INTS3, CDKL2, MRPL37, HARS2, HEY2, ADAMTS8, VAT1, COA1, HTRA2, AP3B2, PLAT, HSPA8, FBXO38, UPF2, PRPF40A, FBXL16, PKP3, PCDHGC3,
CGGBP1
